Organism: Homo sapiens
Source: Harmonizome dataset CMAP Signatures of Differentially Expressed Genes for Small Molecules
Set type: small molecule perturbation
Association: gene-small molecule associations by differential expression of gene following small molecule perturbation
Measurement: gene expression by microarray

Increased expression (96):
OSBPL10 PDE12 EPS8L1 ENPEP RBBP4 IL11RA ZNF224 EMC1 MMP3 ATXN2L ICAM1 CTBP2 TRD EN2 ABCA7 GBP1 C3orf18 CHML MFAP3L CFAP45 RUSC2 NEB RIMS2 DSG3 TTC28
VWA5A HPSE2 PPARG OGDHL PHC3 OR10H2 STIM1 ZIM2 IDS ZNF442 UTRN SNCAIP AJAP1 TSBP1 ITGA6 SUGP1 CDC14B CORT LLPH SIGLEC6 ZSCAN32 MDM2 CYP7B1 ACTN2 PLCD1
BTNL2 CYP19A1 SLC30A3 DCTN1 ITPR1 CTNS NBL1 TM4SF5 TPMT SLC13A1 RERE AP4E1 RARA MBD2 NFX1 ATP10B PARD6B PCNX1 MFAP2 L3MBTL1 ADCY10 GPATCH2L GSK3A DKK3 ZPR1P1
ONECUT2 PIGC EXOC7 TMT1A SIRT5 INPP4A MED18 HOXB2 NNAT CEACAM5 FBXL18 ATXN3 LEFTY1 SCN11A INHBA TRIP11 ING2 SLC25A30 GLIPR1 AKAP7 NPTX1

Decreased expression (99):
TRAPPC14, PRSS8, SLC8B1, SAV1, ZNF276, ODF2, TLN1, NT5DC3, ARID3B, ADCY6, CHST8, PRKRIP1, USP20, CTSD, ARHGDIG, SLC16A10, PIGL, GTF2A1, PLEKHB1, MATK, HELZ, TBC1D17, WDCP, ZNF747, TMEM53,
MVP, ATAD5, FKBPL, WDR18, ZNF219, ZNF692, KRT13, SMPDL3B, SLC39A7, USB1, GEMIN8, RBM38, TSPAN1, H2BC11, OPA3, CAPN5, RAB5B, INTS9, CORO7, BEX4, SMARCB1, ADAM15, GRB7, MMP15, PCDHB3,
FAN1, JMJD4, GPX2, ROM1, ABLIM3, CD302, CPSF7, P2RX4, CCDC85C, CASP3, ZMAT5, KLC2, ARAF, MAP3K3, CPAP, PANK4, FAM184A, FBXW7, COQ6, TUBA3D, CEP85, MPDU1, PGP, RPAP2, PRR14L,
POLA1, SLC9A1, ID1, ZNF446, SCPEP1, C14orf93, NR1H3, CRIP1, TOM1, SYTL2, DDIT3, TSPO, UBXN6, PIK3R2, UBTF, IFT46, CAPRIN2, ISOC2, SPSB1, TNRC6B, HMOX1, BRMS1, STK16, CHKA

Gene set: minaprine-4814
